GSE217441,GSE217443 1 V 0 IVOSIDENIB MOUSE
Mus musculus, Enrichr library RummaGEO DrugPerturbations 2025

Study: GSE217441, GSE217443
Set type: genes differentially expressed after treatment with a drug or compound
Resource: https://rummageo.com/

Up-regulated or higher (883):
2900026A02Rik, Abca4, Abhd2, Abhd4, Abi2, Acacb, Acap2, Accs, Acot13, Acox1, Acsf2, Acss2, Actn1, Acvr1b, Adamts10, Adar, Adgrg1, Adgrl2, Adgrl4, Adora2a, Aff3, Aff4, Ahdc1, Ahnak2, Ajm1,
Akap7, Aldh2, Aldoc, Alpk1, Amer1, Angel2, Angpt1, Angptl2, Ankrd13a, Ankrd13b, Ankrd23, Ankrd28, Ano6, Ano7, Antxr2, Anxa5, Anxa9, Appl2, Arap2, Arhgap18, Arhgap25, Arhgap27, Arhgap32, Arhgap6, Arhgef10l,
Arhgef25, Arhgef3, Armc9, Armcx1, Arvcf, Asah2, Asap1, Asb13, Asb16, Ass1, Atat1, Atm, Atmin, Atosa, Atp10a, Atp2b4, Atp6v0a2, Atp6v1c1, Atxn7l1, B2m, B3gnt3, B3gnt7, B4galt6, Bace1, Bach2,
Baz2b, Bcat1, Bcl11a, Bcl9l, Bclaf3, Bco1, Best1, Bfar, Bfsp2, Bicd1, Birc2, Bmal1, Bmpr1a, Bmpr2, Brwd1, Bscl2, Bsn, Btnl9, C1rl, Ca13, Ca2, Cacna2d4, Calcoco1, Calhm6, Camk1,
Camk2b, Camk2d, Camkk2, Capg, Capn5, Card11, Card9, Carmil2, Carns1, Casp7, Castor2, Cblb, Cbx2, Cbx7, Ccdc102a, Ccdc112, Ccdc149, Ccdc171, Ccdc28a, Ccdc85c, Ccdc91, Ccdc93, Ccnd1, Ccpg1, Ccr1,
Ccr2, Ccrl2, Cd151, Cd244a, Cd27, Cd300a, Cd300lb, Cd34, Cd48, Cd63, Cd72, Cd81, Cd9, Cdk17, Cdk19, Cds1, Cela1, Cenpv, Cep164, Cep68, Cep97, Cfap54, Cfap97, Cfd, Chga,
Chkb, Chsy1, Cib3, Cilk1, Cimap1b, Ckap4, Clcn3, Cldnd2, Clip2, Clnk, Cngb1, Cnnm2, Cnot8, Col11a2, Coq8a, Cpne2, Creb5, Crebrf, Csad, Csrnp1, Csrp1, Ctdspl, Ctso, Ctss, Cul7,
Cul9, Cxxc5, Cyp4v3, D2hgdh, D630045J12Rik, Dach1, Dcaf8, Ddah2, Ddx4, Decr1, Def8, Dennd5b, Depp1, Deptor, Derl1, Dgka, Hrh2, Dhx40, Dhx58, Dipk1a, Dipk1b, Dlg3, Dmrta2, Dnaaf3, Dnajb4,
Dnm1l, Dnmbp, Dnmt3a, Dnmt3b, Dock9, Dok3, Dok6, Dpy19l4, Dstyk, Dtx3, Dtx3l, Dus3l, Dusp2, Dusp4, Dusp6, Dusp9, Dync2h1, Dynlt3, Dzip1, Ebag9, Ece1, Eef2k, Eeig1, Efcab14, Efr3a,
Egln3, Eif3e, Eif3h, Emid1, Eml6, Endou, Enpp4, Enpp5, Enpp6, Entpd1, Entpd5, Hlf, Epb41l4b, Epsti1, Erg, Ermp1, Esr1, Etv5, Exd2, Exoc3l, Exoc6, Extl3, Eya1, F11r, Fads3,
Fam120c, Fam169a, Fam171a2, Fam20a, Fam43a, Fam53b, Fam78a, Fam91a1, Fars2, Fbxl18, Fbxl20, Fbxl6, Fbxo32, Fbxo7, Fcgrt, Fchsd2, Ffar2, Fgf3, Fkbp11, Flt3, Fn3k, Fn3krp, Foxn3, Foxred1, Frmd4a,
Fuom, Fut4, Fzd2, Gabbr1, Galc, Ganc, Garre1, Gas6, Gch1, Gchfr, Gcnt2, Gcnt4, Gdf15, Gfi1b, Ggact, Galt, Gimap1, Gimap8, Glb1l, Glt8d1, Gmnn, Gmpr, Gna14, Golm1, Gp9,
Gpc1, Gphn, Gpr132, Gpr146, Gpr171, Gpr65, Gpsm2, Gramd1a, Grik5, Grk3, Gsdmd, Gsn, Gtf2ird2, Gtpbp2, Gucd1, Gucy1a1, Gyg1, Gypc, Haao, Hacd4, Havcr2, Hbp1, Hdac7, Heca, Helz2,
Herc6, Herpud1, Hip1, Hk1, HLA-DMA, HLA-DOB, Hltf, Hmg20a, Hmga2, Hp1bp3, Hpse, Hsd17b11, Hsd3b7, Hsh2d, Htr2a, Hvcn1, Hyal3, Dap, Ica1, Icam1, Ier5, Iffo1, IFI27L2, Ifit2, Ift57,
Igdcc4, Igf1r, Igfbp4, Igfbp7, Ikbkb, Ikzf1, Il10rb, Il11ra1, Il12a, Il12rb1, Il17ra, Il17re, Il18, Il31ra, Il6st, Impdh1, Inka1, Inpp5k, Insl6, Ipcef1, Ipo4, Iqcg, Irag1, Irf1, Irf2,
Irf5, Irf7, Irf9, Isg15, Itga2b, Itgam, Itgax, Itih5, Itk, Itm2c, Itpr2, Itprip, Jak2, Jak3, Jmy, Kank2, Kansl1l, Kbtbd11, Kctd12, Kdm5b, Kif5a, Kit, Klc4, Klf10, Klf8,
Klhl24, Krit1, Krt80, Lama5, Laptm4b, Lax1, Lcp2, Ldaf1, Leng8, Lgals3bp, Lgals4, Lgals8, Lgals9, Lgmn, Lmo7, Loxl3, Lpin1, Lpxn, Lratd2, Lrrc1, Lrrc75a, Lrrc8b, Lrrfip2, Ltc4s, Ly75,
Lyl1, Macroh2a1, Man1a, Man1c1, Map1lc3b, Map4k2, Map4k3, Map7, Mapk11, Mapk12, Mapk13, Marchf6, Marveld1, Mast4, Mbip, Mc5r, Mcf2, Mcf2l, Mcoln2, Mctp1, Mdfi, Mdfic, Mecom, Mecp2, Metrnl,
Mfap3l, Mff, Mfge8, Mib2, Miga1, Mindy2, Mmaa, Mnd1, Mr1, Mrgpre, Msi2, Mta3, Psap, Mtdh, Muc13, Mxd4, Mxi1, Mxra8, Myct1, Myl10, Mylk, Nmi, N4bp3, Naa80, Nab2,
Nacc2, Napb, Nav1, Nbas, Nceh1, Ncoa3, Ndrg1, Nectin2, Nek1, Neurl3, Nicn1, Nipal3, Nipbl, Nkg7, Nlrc5, Myc, Nol4l, Nosip, Npas2, Npc1, Cnp, Nprl3, Nqo1, Nr1d2, Nr1h4,
Nr4a1, Nrarp, Nrde2, Nrgn, Nrip1, Nudcd1, Nudt7, Nwd1, Nxpe3, Nynrin, Oas3, Odr4, Oga, Osbpl3, Osgin1, Otos, P2rx4, P2ry14, Padi2, Padi4, Pafah1b3, Pakap, Palm, Pals1, Pank1,
Paqr5, Parm1, Parp10, Parp12, Parp14, Parp4, Parp9, Patl2, Patz1, Pbx3, Pcgf5, Pcmtd2, Pcnx1, Pcp4l1, Pcyt1a, Pdcd1, Pde11a, Pde3b, Pde4b, Pdk1, Pdp1, Pear1, Pecam1, Peli1, Per1,
Per3, Pfkm, Pglyrp1, Pglyrp2, Phc1, Phf14, Phf19, Phka2, Phlda2, Phldb2, Phldb3, Pik3c2b, Pik3ip1, Pik3r3, Pim1, Pink1, Pitpnc1, Pitpnm2, Pak1, Pkn1, Plaat3, Plcb3, Plcg1, Plcl1, Plekha2, Plekha7,
Plekhg3, Plekho2, Plod1, Plppr3, Plscr4, Plxdc2, Plxna3, Plxnb2, Plxnd1, Pmaip1, Pnpla2, Pnpla6, Poc1b, Pon3, Ppfia1, Ppm1h, Ppp1r13b, Ppp1r15a, Ppp1r16b, Ppp1r26, Ppp1r3b, Ppp2r3a, Ppp6r2, Prdx4, Prkaa2,
Prkag2, Prkca, Prkce, Prkch, Prkcq, Prkd2, Procr, Prodh, Prokr1, Proser3, Prrg2, Prss57, Psd3, Psme1, Psrc1, Ptgds, Ptger3, Ptgr1, Ptgr2, Ptpn3, Pts, Tns1, Qsox1, R3hdm4, Rab11fip5,
Rab19, Rab27a, Rab37, Rab43, Rab4a, Rab6b, Rad51d, Rad9b, Ralgds, Rasa3, Rasa4, Rasgef1b, Rasgrp2, Rasgrp3, Rassf8, Rbm18, Rbm5, Rbpms, Rcn3, Rcor2, Rdh12, Pan2, Rfx2, Rfx5, Rgs8,
Rigi, Ripor2, Ripor3, Rmnd5b, Rnasel, Rnf114, Rnf122, Rnf139, Rnf185, Rnf19b, Rnf44, Ropn1l, Rpgrip1, Rpl3l, Rps6ka3, Rrm2b, Rsad1, Rsad2, Rtcb, Rtp4, Runx3, S1pr1, S1pr4, Samd9l, Samhd1,
Saraf, Scarf1, Scin, Scly, Selp, Sema4c, Sema7a, Senp7, Sla, Septin1, Septin6, Septin8, Serpini1, Sesn1, Setd7, Sfmbt2, Sgk1, Sgsh, Sh2d3c, Sh2d5, Sh3bp5, Sh3d19, Shfl, Siae, Sirt3,
Sirt6, Six5, Sla2, Slain1, Slc12a6, Slc12a7, Slc16a12, Slc16a7, Slc22a23, Slc25a15, Slc25a51, Slc26a11, Slc27a1, Slc35d3, Slc35f2, Slc37a1, Slc38a9, Slc40a1, Slc41a1, Slc43a1, Slc45a4, Slc46a3, Slc50a1, Slc52a3, Slc7a13,
Slc7a7, Slco2b1, Smad3, Smad5, Smc5, Smg6, Smim24, Snn, Snx30, Snx31, Snx33, Soat2, Socs3, Sox4, Sp100, Sp4, Spns2, Spo11, Spred1, Spred3, Spry4, Spsb4, Srl, Srr, St3gal2,
St6gal1, Stard10, Stat2, Stat3, Stn1, Strbp, Stxbp4, Sugp2, Sulf2, Susd1, Svil, Syn3, Synj2, Syt11, Tap1, Tap2, Tarm1, Tatdn1, Tbc1d22a, Tbc1d31, Tbc1d9b, Tbcd, Tcf12, Tcf7l2, Tcp11l2,
Tesk1, Tfec, Tfr2, Tgfbr2, Tgfbrap1, Thbd, Thsd1, Thy1, Tjp1, Tle3, Tm7sf3, Tmcc2, Tmed8, Tmem106b, Tmem119, Tmem121, Tmem158, Tmem176a, Tmem176b, Tmem231, Tmem268, Tmem62, Tmem71, Tmem82, Tmprss3,
Tnfrsf21, Tnfrsf8, Tnfsf10, Tnfsf12, Tnk2, Tom1l1, Tpd52, Tpst1, Trafd1, Trappc9, Trh, Trib1, Trim14, Trim16, Trim56, Trip4, Trip6, Trp53i11, Trp53inp1, Trpm2, Trpv2, Tspan13, Tspoap1, Ttc39b, Tug1,
Twsg1, Txndc16, Txnip, Uba2, Uba7, Ube2l6, Ubl7, Ulk1, Unc13a, Unc93b1, Unk, Uri1, Usp11, Usp18, Usp20, Usp22, Usp25, Usp3, Usp54, Vamp1, Vav3, Vegfa, Vegfc, Vipas39, Vldlr,
Vps13a, Vps13b, Vps13d, Vsig10, Whamm, Whr1, Wwp2, Xaf1, Xpc, Xxylt1, Ypel1, Ypel3, Ywhaz, Zbtb18, Zbtb20, Zbtb38, Zc3h7a, Zcchc2, Zfhx3, Zfp36l1, Zfp36l2, Zfp385a, Zfp422, Zfp467, Zfp512b,
Zfp692, Zmym6, ZNF184, ZNF597, Zranb3, Zscan2, Zswim8

Down-regulated or lower (1396):
Kcnk12, Runx1, Cr1l, Ndufc1, Mlf2, Tufm, Cep170b, Vps35, Hadh, Msn, Trir, Slc4a7, Nfam1, Hoxa11, Aplp2, Tmem218, Sirpa, Psma2, Edem1, Timcc, Ndufs1, Elovl7, Strap, Uqcrc2, Mogs,
Zcchc4, Usp5, Krtcap2, Tet2, Usp1, Creld2, Ebna1bp2, Slco3a1, Ubtd2, Trem1, Slc6a6, Cct7, Emp3, Get3, Tlr4, Gas7, Nuf2, Hp, Nrg2, Pdpk1, Larp1, Manf, C1qtnf6, Rp9, Lsm8,
Agap1, Plcb2, Gnl3l, Hsp90ab1, Galnt3, Ssx2ip, Vit, Gng12, Cdc37, Mphosph10, Hdgf, Slc7a5, Prr11, Cndp2, Mrps24, Litaf, Pi4k2b, Pdss1, Ctsc, Fkbp2, Gdi2, Lamp2, Dhcr24, Ikzf2, Gtse1,
Farsb, Exoc5, Nhp2, Gnb1, Prss16, Slc35e4, Rab7b, Bri3bp, Megf8, Enc1, Cul2, Hnrnpl, Dhrs13, Slc38a12, Abhd5, Septin11, Mdh2, Slc2a1, Casp8, Farp2, Il1rl1, Kif11, Rad17, Cox6a1, Os9,
Pex5l, Mllt1, Ncoa1, Arhgdia, Perp, Mpo, Desi1, Mcu, Sh2b2, Acin1, Pvrig, Man2a1, Rab6a, Twf2, Acoxl, Poglut2, Zscan12, Nfe2l1, Glyr1, Cxxc1, Pdia5, Pfdn4, Carm1, Znhit1, Ndc1,
Nucleolin, Fgl2, Tdrkh, Ube2c, Ipo5, Fam72a, Plcb1, Gfi1, Niban2, Agpat5, Dlst, Slc22a4, Shmt1, Tmem183a, Ccn3, Acly, Arid3a, Tuba1c, Thsd4, Clstn1, Rab1a, L2hgdh, Plk1, Maged1, Wdr55,
Cd180, Hnrnpk, Cct2, Klhdc4, Melk, Tada2b, Hspa5, Ccdc124, Nf2, Tm9sf3, Lmo4, Hif1a, Clint1, Dipk2a, Cox8a, Ccdc178, P3h3, Mapk1ip1l, Rnpep, Evi5, Dram1, Entpd6, Eif2s2, Pcbp1, Cdca3,
Prr5, Six4, Eefsec, Aars1, Esyt1, Ctsz, Pno1, Bola3, Fam120a, Pou4f1, Nadk, Ddx21, Srm, Chlsn, Phf5a, Cd68, Mrpl16, Zkscan17, Sos1, Ctps1, Dip2c, Cnbp, Lrp8, Bdh1, Med1,
Noa1, Coro1a, Pitrm1, G3bp1, Stk4, Rwdd1, Nrp1, Snrnp70, Lbr, Snapc5, Lta4h, Slc45a3, Niban1, Elob, Pkdcc, Yars1, Metap2, Slc35b1, Clec4d, Ssrp1, Cuedc2, Ebi3, Cox7a2, Ostn, Pigq,
Dap3, Lgals1, Ncf2, Mcm2, Ahsa1, Ifrd2, Nkap, Rac1, Hnrnpf, Atp5if1, Ndufc2, Tom1l2, Id1, Ywhag, Aco2, Rab7, Agk, Rab23, Rasgrp1, Psmd1, Eif5a, Polr1h, Neto2, Thap12, Anxa3,
Lbp, Rab1b, Ptma, EIF2S3, Gjb3, Erp29, Birc5, Slc7a1, Mcmbp, Ppp3ca, Umps, Cst7, Tmem165, Pclaf, Hmgb1, Was, Creg1, Naa50, Oxct1, Stk11, Gart, Uqcrq, Arhgef11, Atg12, Acsbg1,
Dut, Wdr46, Rap2a, Cacybp, Adam15, Idi1, Pank3, Ttc7, Xtbd1, Gcat, Tmx1, Bms1, Rpa3, Vipr1, Pin1, Eif4g1, Lrp12, Ddx47, Sh3bgrl3, Tmem216, Slc4a2, Mars1, Csgalnact2, Zfp287, Eif4ebp2,
KIAA0040, Mapk7, Dgat2, Tacr1, Rpn1, Cerk, Naa40, Rassf3, Kcnab2, Arpc2, Pelp1, Arap3, Irf8, Tbc1d12, Pxk, Tmem184b, Lfng, Taldo1, Ca12, Rnps1, Ndufa5, Ugdh, Tmem101, Ruvbl2, Lsm6,
Champ1, Ezr, Eif3a, Pds5a, Gsto1, Slc25a12, Atp13a3, Ndufa12, Fen1, Ola1, Scmh1, Ext2, Ldha, Actr1b, Cnot7, Hnrnpll, Dpy30, Dnajb11, H3c13, Snx13, Txnrd1, Lmo1, Traf3, Nudt3, Il1rn,
Cysltr1, Sf3b2, Ankrd40, Kars1, Emg1, Slc16a10, Espnl, Sigmar1, Racgap1, Serbp1, Srrt, Eml5, Ube2g2, Chn2, Heatr3, Fam107b, Eif4e, Nop56, Mettl16, Nars1, Aurka, Tubb4a, Inpp5a, Ube2w, Eef1e1,
Ybx1, Tcf7, Tmx4, Diaph1, Xpnpep1, Slc5a6, Slain2, Wdr83os, Specc1, Eif4h, Akap1, Psme4, Uba1, Uba2, Ddx18, Tpx2, Sdf2l1, Clptm1, Golim4, Emilin1, Hgf, E2f7, Spp1, Sgpp1, Tbpl1, Chst14, Klf5,
Mthfd1, Mrpl19, Bub3, Kbtbd8, Bcap31, Cox4i1, Abcd3, Mgat5, Tamm41, Tgfb1, Lss, Gusb, Tmtc3, Tmem164, Aldh4a1, Lpcat2, Six1, Entpd7, Dnmt3l, Svip, Ccnd2, Aarsd1, St3gal4, Ezh2, Pex6,
Mtmr10, Gfm1, Psmc3, Ppp2ca, Cyb561a3, Pnn, Hells, Cnih1, Nucks1, Carnmt1, Npepps, Nol9, Mydgf, Anp32e, Syne2, Rsu1, Cdv3, Atg3, Ppip5k1, Tgfbr1, Pdia3, Slc68a1, B3galnt2, Cpd, Arpc1b,
Tusc1, Mrto4, Naa20, Mrnip, Nebl, Plod3, Mvd, Tlk1, Cks2, Prrc1, Slc39a11, Usp14, Arpc4, Commd1, F2rl2, Fbl, Ddx23, Csnk1a1, Prxl2a, Fkbp4, Edem3, Man2b2, Ppp6r1, Hspa8, Hspa14,
Stk26, Hnrnpu, Pdzd2, Kctd20, Atp6v0a1, Oat, Tra2a, Cdh17, Bex3, Xpo1, Recql, Cdc42bpb, Dnajc19, Oosp2, Pgrmc2, Rrp9, Atp6v1b2, Slc35e1, Ptdss1, Sec13, Ubtf, Sod2, Acod1, Rfx3, Tm6sf1,
Ap1ar, Hdac3, Ptprs, Dlat, U2af1, Mbtps1, Selenot, Epn1, Arhgdib, Hdac2, Lpcat3, Clec5a, Zmiz2, Kpna2, Tnnt1, Shcbp1, Fnta, Atp1a3, Iars1, Prpf19, Trip13, Ppp2r2d, Prkag1, Fndc3b, Paxip1,
Fubp1, Sgms2, Znrf3, Gid4, Fam3c, Arf1, Csf2rb, Rbm28, Itga8, Tiparp, Cd1d1, Suz12, Dnajc10, Mapkapk3, Cacng4, Iqgap2, Jagn1, Ppa1, Snrpb2, Rtn3, Mapk6, Rpia, Kdelr2, Gen1, B9d1,
Hnrnpul2, Phgdh, Ndufa9, Rbm19, Rab21, Rex1bd, Rac2, Slc25a5, Eid2, Evl, Zfp703, Hsd17b4, Crtap, Cd55, Elavl1, Galnt1, Map2k3, Cask, Bzw1, Fchsd1, Tpm3, Bmi1, Las1l, Ndufb7, Lsm3,
Nans, Sf3b1, Calr, Sf3a2, Uxs1, Ptpmt1, Gramd2b, Tfdp1, Pilra, Arhgap35, Cdk1, Hpgd, Uck2, Reps2, Aggf1, Emc1, Jmjd8, Lrp6, Plpp5, Atp5po, Lca5, Coro2a, Sbno1, Snx1, Ube2m,
Polr2m, Plbd2, Jade1, Tfrc, Stt3b, Mrps26, Mex3b, Naf1, Rcbtb1, Rrm2, Immt, Tmed10, Hars1, B4galt5, Cycs, Chchd2, Depdc1b, Prrg1, Ubash3a, Zc3h13, Pik3cb, Ccny, Slc25a37, Usp10, Acaca,
Foxn2, Smg5, Aurkb, Srsf9, Egln1, Usp12, Srd5a1, Cnpy3, Actr3, Ndufab1, Cfl1, Pbk, Tmem120a, Bckdk, Calm1, Fancb, Pdlim5, Mllt3, Gpat4, Mindy3, Dbf4, P3h1, Ctsd, Psma7, Pik3c2a,
Syce2, Exo1, Klhl22, Atf6, Tank, Gtf2a1, Hnrnpm, Taf9, Wbp11, Nek4, Zwint, Mesd, Ccng1, Igf1, Stt3a, Gale, Lyar, Adap1, Rbbp7, Bop1, Abcb7, Vdac2, Eif4e2, Actg1, Ak6,
Alg10, Dtx4, Zfp770, Zdhhc6, Psmd11, Npm3, Smdt1, Ptprcap, Ltbr, Prdx3, Pigs, Klf7, Uqcrc1, Atp5f1a, Snrpb, Ube2s, Ap3s1, Samd14, Sae1, Atp5f1c, Stab1, Afp, Wasf2, Capza1, Pdia6,
Nck2, Mrpl18, Dynlrb1, Nudc, Slc18a1, Psme3, Ywhae, Abcf2, Lcn2, Sort1, Ccne1, Cfp, fh, Frmd6, Thrap3, Atp1a1, Nup62, Hnrnpr, Slc24a3, Hacd3, Frrs1, Golt1b, Tuba1b, Arrdc4, Ybx3,
Ppm1g, Psmb4, Tcp1, Eaf1, Ctsg, Arl6ip5, Raf1, Rapgef1, Cdc50a, Hao1, Dnajc3, Thop1, Ano10, Ehbp1, Zfp516, Vsir, Fdx2, Herc3, Naa15, Actn4, Ppp1r8, Galnt7, Atp5pb, Hnrnpa2b1, Map3k10,
Acsl5, Sec61a1, Katnbl1, Spop, Atp8b4, Ptges2, Dpy19l1, Cpa3, Rinl, Ppp3r1, Incenp, Morf4l2, Hspd1, Idh3a, Tbl1xr1, R3hcc1, Pgam1, Mgat4b, Pdcd5, Agpat1, Dkc1, Tgfbrap1, Sipa1l3, Abcg1, Abhd17c,
Ldlr, Eftud2, Hyou1, Il18rap, Gsr, Xbp1, Mib1, Ilf2, Itgb1, Txndc11, Snf8, Dnajc15, Anapc5, Ptbp1, Mgam, Hirip3, Tspyl2, Cdc25a, Nckap1, Aprt, Dazap1, Cdc42ep4, Stip1, Itgb2, Kif22,
Mia2, Dld, L3mbtl2, Zc2hc1a, Gramd1b, Lman2, Timm8a1, Plekhf2, Nuak2, Canx, Khdrbs1, Mycbp2, Set, Zeb2, Znrf2, Ppp4r2, Usp46, Psmc1, Top2b, Psmd13, Nat10, Atp5f1d, Hnrnpa3, Mrpl42, Hspa4,
Macir, Pip4k2b, Prkci, Snrpa, Hmbs, Prmt7, Eif3b, Pspc1, Elovl1, Odc1, Zkscan8, Slc35a3, Gps1, Nin, Calm3, Vcp, Pals2, Mtpn, Syncrip, Ddx46, Rgcc, B4galt1, Rps6ka1, Dnajc25, Psmd4,
Rprd1a, U2af2, Fosl2, Crisp1, Aacs, Sgk3, Vdac1, Tmem126a, Mnat1, Ssr1, Bicd2, Slc44a1, Slc16a6, Rnf126, Cdc34, Gorasp2, Lypla2, Rab2a, Pa2g4, Tmem41a, Gpc2, Ccnc, Fam234a, FTL, Far2,
Pitpnb, Ankrd44, Ttc13, Tmem170b, G3bp2, Bak1, Ipmk, Txnl1, Tcof1, Ppic, Suclg2, Psmd12, Wdr75, Reep3, Cotl1, Pikfyve, Ddx1, Mphosph6, Nudcd2, Mbd3, Tnpo2, Socs6, Psmd2, Dgcr2, Adgre1,
Denr, Tbc1d8, Snrpa1, Abcc1, Selplg, Babam1, Ppp2cb, Atp5mc1, Impdh2, Mefv, Slc16a1, Chd1l, Itpripl2, Lsm12, Ctdsp2, Dctn1, Tacc3, Crybg3, Gba1, Api5, Larp4b, Ica1l, Apmap, Prelid1, Dpf3,
Piezo1, Anp32a, Tra2b, Ell2, Gstcd, Setd5, Vapa, M6pr, Gca, Etf1, Lonp1, Luc7l2, Slc2a6, Tomm40, Uggt1, Arhgap19, Ssr2, Retreg3, Tmed1, Mrpl10, Edf1, Rbm27, Hmmr, Slbp, Hs2st1,
E2f6, Slc41a3, Hmgn3, Cs, Ddx3x, Mapkapk2, Bahd1, Stx2, Slc48a1, Hnrnpc, Txn2, Slc39a8, Gck, Cpox, Plpp2, Cebpd, Samm50, Mcm3ap, Rpn2, Dmxl2, Ppfibp2, Gpt2, Tardbp, Rps6ka4, Plekha8,
Hmgn1, Anxa2, Fbxl2, Zscan26, Nup93, Ppp2r5d, Eif3d, Tspan7, Pak5, Plin2, Clptm1l, Mvk, Kcnj2, Brsk1, Lman1, Rad23b, Phb1, Snx3, E2f8, Klhdc3, Bag1, Psmc2, Tbxas1, Atf6b, Ccna2,
Puf60, Eef1g, Tigar, Tuba8, Chmp4b, Tmem248, Lrrk2, Atp5mf, Gipc1, Necap2, Cct8, Plekha3, Marveld2, Thyn1, Slc7a11, Usp48, Ptpa, Ppm1f, Ftsj3, Scaf11, Ttc27, Lipg, Ndufb5, Ywhab, Lsp1,
Smyd5, Capzb, Txndc5, Slc38a10, Rasgrp4, Atrnl1, Gnas, Chtf8, Rpl29, Acadvl, Cap1, Tmbim6, Cdh24, Smc2, Eif4g2, Glmp, Tagln2, Tmem156, Acot7, Ppm1e, Pdia4, Arhgap11a, Pofut1, Slc3a2, Ccnb1,
Pdap1, Gapdh, Eif5a2, Adora2b, Idh1, Prpf18, Wdr77, Tmem168, Adk, Slc22a3, Sccpdh, Rasl11a, Agfg1, Rnf187, Fabp5, Eif1ax, Map2k4, Stoml2, Dennd2c, Hira, Pkm, Fbxo5, Nptn, Ptgr3, Nus1,
Insyn1, Bambi, Wdr18, Rnf10, Hcls1, Cnn3, Stx3, Dera, Nap1l1, Mybl2, Adgra3, Pfn1, Ostf1, Tent5a, Cox19, Sun2, Spire1, Ergic1, Pgd, Sdha, Myo1d, Slc35a4, Ppp2r1b, Cyc1, Nsun2,
Ggct, Larp4, Slc1a5, Rnaseh2c, Tmem43, Eif4ebp1, Anln, Rrp7a, Slc39a6, Dnajc8, Emc7, Raly, Nup88, Pex19, Ralb, Ivl, Pou6f1, Psmc4, Arhgef1, Ogfrl1, Pogk, Zfp746, Tmem109, Pabpc4, Arhgap31,
Szrd1, Tbc1d2b, Pmm2, Tmem97, Cyb5r1, Eif3g, Gspt1, Smc6, H2aj, Megf9, Arhgap10, Ptp4a1, Tmem150b, Mrps25, Snx2, Hsp90b1, Kansl2, Rexo1, Tec, Ero1a, Cemip2, Rara, C1qbp, Nasp, St14,
Bzw2, Rab5if, Lmnb2, Akr1b1, Bub1, Gnb2, Rrp15, Prkar2a, Hnrnpd, Psmb3, Zmynd19, Gxylt1, Psmd3, Ppp2r5a, Ctbp1, Hipk2, Lce6a, Dhx15, Ube2v1, Itga4, Focad, Rnf2, Cnnm3, Pigk, Galk1,
Phb2, Cebpe, Sfxn1, Uap1l1, Cpne3, Sorl1, Mthfd2, Glra3, B4galt7, F10, Rybp, Bpnt1, Dnah8, Dio2, Suclg1, Arfgef3, Glipr1, Cse1l, Pgrmc1, St3gal3, Pcyox1l, Rnf130, Hnrnpab, Mrpl12, Aebp2,
Gda, Srsf1, Scamp4, Rnf217, Bag4, Mrpl37, Hsph1, Gla, Kdm5c, Vps26b, Mthfd1l, Glrx, Cops6, Vac14, Sec24a, Chd7, Fut8, Rbpms2, Med14, Elapor2, Them6, Zfp503, Furin, Atp6v0c, Habp4,
Wdr11, Simc1, Nfx1, Ctnna2, Cox6b1, Cdkn1a, Hdac1, Gna12, Arhgap26, Slc39a7, Hoxb9, Hdc, Lcp1, Cbx3, Sdr42e1, Cenpa, Ptpn11, Arf3, Mboat7, Ddx39a, Lrpap1, Ccni, Mkrn3, Rbfa, Prps1,
Ncbp1, Selenoi, Gtf3a, Tax1bp1, Slc25a39, Tubb4b, Fyn, Cyp11a1, Mrpl21, Bccip, Ccdc6, Cdc20, Got1, Arl8b, Igsf8, Ranbp1, Kpnb1, Dtnbp1, Tal1, Sqor, Lats1, Rpl7l1, Baz1a, Gng11, Crlf3,
Lmnb1, Gclc, Cdca8, Mcfd2, Add3, Noc2l, Syngr2, Asns, Cnot9, Abl2, Actr2, Aph1b, Ppp1ca, Srsf2, Tmpo, Gnai2, Neo1, Matr3, Psat1, Foxm1, Rrp8, Dstn, Fat1, Sash1, Parl,
Tmsb4x, Hras, Acta2, Rangap1, Kpna4, Fcrl2, Sf3b4, Gpr34, Dyrk1a, Smim30, Stim2, Ube2k, Bpnt2, Nrg1, Akt1, Fbxo28, Tm9sf2, Ugcg, Glb1, Ctnna1, Fkbp5, Ldlrad3, Hspa9, Exosc8, Cdr2,
Fdps, Ccnb2, Notch1, Suv39h1, Nolc1, Rbfox2, Enah, Abcb10, Bltp3a, Atp1b3, Fus, Xpo5, Efhd2, Tet3, Gpd2, Papss2, Gars1, Kcne3, Asap2, Dgki, Mbd2, Cinp, St8sia4, Acsl4, Ccnd3,
Tcn2, Eloa, Adgrg3, Galns, Nucb2, Qdpr, Tgm3, S1pr3, Macrod2, Tmem184c, Aph1a, Mrpl54, Slc30a5, Ncln, Atp5f1b, Cct6a, Mrps18b, Ppp1r21, Rcc1, Kremen1, Surf4, Psmc5, Snu13, Rab3d, Wasf1,
P4hb, Jpt1, Lrrc59, Cited2, Calu, Psmc6, Arrb2, Parp8, Cct3, Pmepa1, Tnpo3, Ets1, Hacd1, Got2, Lrrc58, Gpr39, Dhx9, Alg3, Lnpk
